Organism: Homo sapiens
Source: Enrichr library LINCS L1000 Chem Pert
Set type: genes differentially expressed after treatment with a drug or compound
Resource: https://clue.io/

Up-regulated or higher (88):
- SLC2A3 (solute carrier family 2 member 3)
- AGR2 (anterior gradient 2, protein disulphide isomerase family member)
- IDS (iduronate 2-sulfatase)
- H1-2 (H1.2 linker histone, cluster member)
- MXRA7 (matrix remodeling associated 7)
- WASHC4 (WASH complex subunit 4)
- BEX1 (brain expressed X-linked 1)
- HLA-DQA1 (major histocompatibility complex, class II, DQ alpha 1)
- CEMIP2 (cell migration inducing hyaluronidase 2)
- VAT1 (vesicle amine transport 1)
- TXNRD1 (thioredoxin reductase 1)
- MFAP5 (microfibril associated protein 5)
- GSTT1 (glutathione S-transferase theta 1)
- TRIM22 (tripartite motif containing 22)
- SFTPC (surfactant protein C)
- BZW2 (basic leucine zipper and W2 domains 2)
- NEU1 (neuraminidase 1)
- CYP1B1 (cytochrome P450 family 1 subfamily B member 1)
- SERPINB9 (serpin family B member 9)
- GPX4 (glutathione peroxidase 4)
- HEXIM1 (HEXIM P-TEFb complex subunit 1)
- CXCL2 (C-X-C motif chemokine ligand 2)
- IFI6 (interferon alpha inducible protein 6)
- TSPYL5 (TSPY like 5)
- KDM5D (lysine demethylase 5D)
- TSPAN13 (tetraspanin 13)
- TUBA1A (tubulin alpha 1a)
- KIF2C (kinesin family member 2C)
- RPS4Y1 (ribosomal protein S4 Y-linked 1)
- DCN (decorin)
- FZD7 (frizzled class receptor 7)
- TM7SF2 (transmembrane 7 superfamily member 2)
- NPTN (neuroplastin)
- NPC2 (NPC intracellular cholesterol transporter 2)
- SCAND1 (SCAN domain containing 1)
- DUSP1 (dual specificity phosphatase 1)
- BANK1 (B cell scaffold protein with ankyrin repeats 1)
- CCNG2 (cyclin G2)
- CYFIP2 (cytoplasmic FMR1 interacting protein 2)
- DDX3Y (DEAD-box helicase 3 Y-linked)
- GNAI2 (G protein subunit alpha i2)
- ABCB6 (ATP binding cassette subfamily B member 6 (LAN blood group))
- CIRBP (cold inducible RNA binding protein)
- TAX1BP1 (Tax1 binding protein 1)
- FKBP1B (FKBP prolyl isomerase 1B)
- P4HA2 (prolyl 4-hydroxylase subunit alpha 2)
- RRAS2 (RAS related 2)
- HSPA1A (heat shock protein family A (Hsp70) member 1A)
- CD24 (CD24 molecule)
- CALM1 (calmodulin 1)
- CCDC92 (coiled-coil domain containing 92)
- SQSTM1 (sequestosome 1)
- STXBP1 (syntaxin binding protein 1)
- OSBPL10 (oxysterol binding protein like 10)
- C14orf132 (chromosome 14 open reading frame 132)
- SFTPD (surfactant protein D)
- MMP12 (matrix metallopeptidase 12)
- TPP1 (tripeptidyl peptidase 1)
- SWAP70 (switching B cell complex subunit SWAP70)
- ZNF185 (zinc finger protein 185 with LIM domain)
- SAT1 (spermidine/spermine N1-acetyltransferase 1)
- DUSP14 (dual specificity phosphatase 14)
- COL11A1 (collagen type XI alpha 1 chain)
- EIF1AY (eukaryotic translation initiation factor 1A Y-linked)
- BASP1 (brain abundant membrane attached signal protein 1)
- MYBL1 (MYB proto-oncogene like 1)
- STAT1 (signal transducer and activator of transcription 1)
- ATP6V1D (ATPase H+ transporting V1 subunit D)
- GRN (granulin precursor)
- ATP6V0E1 (ATPase H+ transporting V0 subunit e1)
- CDKN1A (cyclin dependent kinase inhibitor 1A)
- LGMN (legumain)
- FAM50A (family with sequence similarity 50 member A)
- RBM3 (RNA binding motif protein 3)
- ASAH1 (N-acylsphingosine amidohydrolase 1)
- GSN (gelsolin)
- SPOCK1 (SPARC (osteonectin), cwcv and kazal like domains proteoglycan 1)
- IGHD (immunoglobulin heavy constant delta)
- TPD52L1 (TPD52 like 1)
- ASMTL (acetylserotonin O-methyltransferase like)
- LMO3 (LIM domain only 3)
- CLCN3 (Cl-/H+ antiporter 3)
- PNKP (polynucleotide kinase 3'-phosphatase)
- UBE2A (ubiquitin conjugating enzyme E2 A)
- BNIP3L (BCL2 interacting protein 3 like)
- NPY (neuropeptide Y)
- JAG1 (jagged canonical Notch ligand 1)
- BTG2 (BTG anti-proliferation factor 2)

Down-regulated or lower (73):
- APOBEC3B (apolipoprotein B mRNA editing enzyme catalytic subunit 3B)
- AQP1 (aquaporin 1 (Colton blood group))
- ARHGDIA (Rho GDP dissociation inhibitor alpha)
- ARHGDIB (Rho GDP dissociation inhibitor beta)
- BCAT1 (branched chain amino acid transaminase 1)
- BCHE (butyrylcholinesterase)
- BDH1 (3-hydroxybutyrate dehydrogenase 1)
- CA12 (carbonic anhydrase 12)
- CEACAM1 (CEA cell adhesion molecule 1)
- CFI (complement factor I)
- CLEC2B (C-type lectin domain family 2 member B)
- COL6A1 (collagen type VI alpha 1 chain)
- COL6A2 (collagen type VI alpha 2 chain)
- CRYZ (crystallin zeta)
- DEPTOR (DEP domain containing MTOR interacting protein)
- DKK1 (dickkopf Wnt signaling pathway inhibitor 1)
- EREG (epiregulin)
- ESR1 (estrogen receptor 1)
- FABP5 (fatty acid binding protein 5)
- FOSL1 (FOS like 1, AP-1 transcription factor subunit)
- FXYD5 (FXYD domain containing ion transport regulator 5)
- GATM (glycine amidinotransferase)
- GINS1 (GINS complex subunit 1)
- GYPC (glycophorin C (Gerbich blood group))
- HLA-DQA1 (major histocompatibility complex, class II, DQ alpha 1)
- HLA-DQB1 (major histocompatibility complex, class II, DQ beta 1)
- HMGCS1 (3-hydroxy-3-methylglutaryl-CoA synthase 1)
- HPGD (15-hydroxyprostaglandin dehydrogenase)
- HS3ST1 (heparan sulfate-glucosamine 3-sulfotransferase 1)
- HSPB1 (heat shock protein family B (small) member 1)
- IGF1 (insulin like growth factor 1)
- IGFBP4 (insulin like growth factor binding protein 4)
- IGLL3P (immunoglobulin lambda like polypeptide 3, pseudogene)
- JADE2 (jade family PHD finger 2)
- LPAR1 (lysophosphatidic acid receptor 1)
- MAL (mal, T cell differentiation protein (MAL blood group))
- MCM4 (minichromosome maintenance complex component 4)
- MCM6 (minichromosome maintenance complex component 6)
- MPO (myeloperoxidase)
- MRPL3 (mitochondrial ribosomal protein L3)
- MRPL48 (mitochondrial ribosomal protein L48)
- MTHFD1 (methylenetetrahydrofolate dehydrogenase, cyclohydrolase and formyltetrahydrofolate synthetase 1)
- MYC (MYC proto-oncogene, bHLH transcription factor)
- MYO5C (myosin VC)
- NDP (norrin cystine knot growth factor NDP)
- NIBAN1 (niban apoptosis regulator 1)
- NR1H2 (nuclear receptor subfamily 1 group H member 2)
- PAICS (phosphoribosylaminoimidazole carboxylase and phosphoribosylaminoimidazolesuccinocarboxamide synthase)
- PCLAF (PCNA clamp associated factor)
- PDLIM1 (PDZ and LIM domain 1)
- PLAC8 (placenta associated 8)
- PLAT (plasminogen activator, tissue type)
- POLE2 (DNA polymerase epsilon 2, accessory subunit)
- PTS (6-pyruvoyltetrahydropterin synthase)
- PXMP2 (peroxisomal membrane protein 2)
- PYCR1 (pyrroline-5-carboxylate reductase 1)
- RAD23B (RAD23 nucleotide excision repair protein B)
- SLC35F2 (solute carrier family 35 member F2)
- SORBS2 (sorbin and SH3 domain containing 2)
- SORD (sorbitol dehydrogenase)
- STAR (steroidogenic acute regulatory protein)
- TIMM9 (translocase of inner mitochondrial membrane 9)
- TMPO (thymopoietin)
- TPSAB1 (tryptase alpha/beta 1)
- TPSB2 (tryptase beta 2)
- TSPAN4 (tetraspanin 4)
- TSPAN6 (tetraspanin 6)
- UBXN8 (UBX domain protein 8)
- UGT2B28 (UDP glucuronosyltransferase family 2 member B28)
- VSIG4 (V-set and immunoglobulin domain containing 4)
- WT1 (WT1 transcription factor)
- XIST (X inactive specific transcript)
- YWHAE (tyrosine 3-monooxygenase/tryptophan 5-monooxygenase activation protein epsilon)

Gene set: LJP008 HT29 24H-(+)-JQ1-3.33
